Celecoxib_MIA PaCa-2
Homo sapiens, Harmonizome dataset Tahoe Therapeutics Tahoe 100M Perturbation Atlas

Celecoxib perturbation in MIA PaCa-2 cell line (Tahoe Therapeutics)

Set type: drug perturbation
Association: gene-drug perturbation associations by differential expression of gene following drug perturbation
Measurement: gene expression by RNA-seq

Increased expression (100):
MT2A RPL36 RPS12 RPS19 RPS6 CADM2 TP63 RPL37A DST INTS6 RPS23 HSP90AA1 PLEKHA4 RPS29 ENO2 TXNIP RPL31 ZSWIM6 B2M RPS2 RPL18 ZDHHC14 DPYD RPL32 CFAP299
RPS17 DPH6 RPS10 CSMD3 TTC3 TSC22D1 ABTB2 HLA-B SDK1 RPS8 GBE1 RAD51B EFNA5 LOC102724023 SLK IMMP2L PRELID2 GOLGB1 PSD3 RPL38 RPL27 RUNX1 HERC4 GNGT1 CEP290
IQCJ-SCHIP1 PCDH1 HILPDA SLCO1B3 RPS13 HIVEP3 NEK10 SQSTM1 VPS13C KCNMA1 AKAP12 ZBTB1 FOS CACNG8 NPAS2 SLCO1B3-SLCO1B7 PDE10A EPHA4 ZNF337 NEBL AFF3 CALD1 ACAD11 BBS9 FAM219A
ZNF146 RPL28 RAD50 GYS1 H1-4 ZNF75D OAS1 LRRC23 FOSB NEDD4L ZNF248 DHRS7 CAPRIN2 FAM114A1 ANKRD26 RPS15 HMGA2 ITGA2 FAM53C SCAPER KANSL1L HOMER1 WWOX LMO7 COG6

Decreased expression (100):
VIM GAPDH HSPA5 TXNRD1 TM4SF1 EEF2 UBC GPRC5A HSP90B1 CD44 HSP90AB1 AHNAK APP RAI1 PABPC1 SCD ITGB1 POTEF LDHA LOC112694756 HSPA9 PTMA JUN ENO1 HNRNPA2B1
ACTG1 TMSB10 ZMYND8 TMSB4X UAP1 KHDRBS1 ERRFI1 RTN4 PGK1 ERO1A USP34 SERPINE1 EIF4A1 WARS1 EREG EZR RPS27A ASAP1 SMURF2 SRGAP1 TOP2A CANX SRPK2 PRRC2C NPM1
DYNC1H1 SPAG9 PRKDC XPO1 IGF2BP3 ARL6IP1 TRIP12 MATR3 CENPF ADAM17 PCBP2 NUCKS1 PTP4A2 MKI67 SFPQ NAMPT GARS1 BRWD1 SYNCRIP SLC38A2 PHLDB2 EMP1 BCAR3 SLC4A7 GSK3B
TMEM41B FBXO11 ZFAND3 FLNB KMT2E CTNNA1 RABGEF1 MYH9 CSDE1 DSCAM S100A6 DLG1 RPL23 PTPN12 ANXA1 CSNK1A1 MACF1 ACTR2 YWHAE KDM3A RBM25 SMC4 MAP1LC3B SLC25A36 TPT1
